Organism: Homo sapiens
Source: KnockTF
Method: differential expression after knockdown or knockout of a transcription factor or cofactor; direction is not given

Most changed genes, in the source's order (500):
PNOC, PXMP4, ZNF471, ZSCAN1, FGF5, LHX1, ZC3HAV1L, RHBDL3, ZNF835, TNXA, ZNF502, IRX4, ZXDA, LOC654342, MMRN1, TNFSF8, STAC, ADAM33, BMP3, PNPLA4, RMST, WIF1, LMX1B, CCDC125, EDNRB,
IRX6, ANKRD33B, MAGED4B, TSPYL5, ECHDC3, GBX2, CDC20B, ARL17B, GRAMD2A, NSFP1, CALCB, RIPK3, MYL3, PTH1R, MAGED4, EPAS1, NEFM, PRELP, CTSF, LEFTY2, SMOC1, TLX3, GUCA1A, ADGRG2, TUSC1,
WNT11, GNLY, CSRP1, DLX2, SPATA8, TMPRSS11F, RGS13, PRF1, SP5, GPR78, XIST, RAD51AP2, ZNF667, TMEM132C, ISM1, FXYD3, NEFL, SNAR-G2, CDX2, TMEM61, CNTN6, AZGP1, ATP8B4, COXFA4L3, NEK11,
VEGFD, RGS10, CYP3A7, DCC, CDH9, ADCY8, MIR147B, RSPO1, LYPD5, GRPR, TFPI2, TYRP1, CASR, CLDN11, CDH5, F13A1, TCF21, RELN, CXCL14, MT1F, KLHL30, DBX1, FOXF2, ALK, SYT11,
SLC8A3, CYP2A7, SOX1, KCNH5, P2RY6, LOC154761, NOVA2, DRD5, MIP, C3, HHIP, CA7, ZNF826P, ANKRD7, SPRR2E, ATP6V1B1, TCEAL5, ECEL1, SPOCK2, ECEL1P2, CYP2C18, GRIK1, VTCN1, SLC15A1, CXorf58,
FMO1, WNT10A, ALKAL2, SLC6A4, IRX1, EDDM3B, S100A6, PCP4, GABRP, CYP19A1, CACNA1G, C9orf153, AKR1B10, LIPM, TRIML2, KCNJ18, TCAF2, PGM5, RIMS4, LCN15, EPHA10, CNTNAP4, VIPR2, TBX4, FGF9,
CDCP1, LRTM1, DAPL1, CALB2, RIPOR2, CRABP1, PCSK5, MMP21, FGB, GJD2, SLC26A7, TLX1, MUC4, RUNX1, GDNF, AGBL4, CBR3, HSPB2, NAP1L6P, ALOX5AP, ADCY4, FIBIN, VGLL2, C11orf96, KCNJ12,
MOXD1, ASPG, KCNK15, SLC30A8, KCNB1, HTR3A, GRM7, CDHR1, PAX8, PLA2G4E, PRTN3, EEF1DP3, SPRR2F, CDH18, GPC4, LRRTM4, TSIX, CDH20, SHISA9, TRIM63, ADAMTS20, COL11A2, BCAR4, FGF20, BAAT,
SNORD116-7, TMEM150B, SNORD116-5, ACTR3C, OR2H1, SLC15A2, TGM4, FOXL1, ADCY5, CRHR2, MEGF10, UGT2B7, NPR1, C6orf141, CCN3, TMPRSS4, VAT1L, AP3B2, FOXC2, WSCD2, LGALS2, TRH, ASCL2, SAMD9L, TMEM225,
IL4, POU2F3, SNAR-G1, RPS10P7, MSX1, OPRD1, SCML4, LRRN2, LRRC55, GFRA2, RD3, MMP28, OXGR1, BARX1, ALPP, NRP2, ADAMTS17, WNT6, KCNN4, SLC1A2, SLC5A7, PIK3C2G, ADAMTS2, HIC1, HMX2,
C12orf42, FGF1, BCAN, PENK, KCNJ5-AS1, KRT75, SPATS1, CLIC3, PLEK2, ARMC3, MPPED1, LAMB3, TCAM1P, RPS17, DKK1, CDX1, MIR431, GDPD4, BATF3, MECOM, PWWP3B, CNRIP1, ST18, TMPRSS11A, TMC2,
PRDM6, PAX2, ARHGEF37, KIF19, PRLR, TMPRSS2, OLFM1, NPR3, MMP23A, RASGRF1, INSYN2B, DIO3, FAM163A, GNG11, NRK, GRIA1, TTC39A, RRH, ATOH1, IL5RA, H2BP1, SLC22A9, CFAP74, MIR1229, HEPN1,
MSTN, NCF2, GABRA5, CLIC5, GPR155, MYT1, ATP10A, LGALS14, POU6F2, FOXA3, ZNF280D, MGAT4C, SCG2, CALB1, CSF3R, EYA2, ST8SIA3, POMC, MRO, TMEFF2, SLC5A11, OLIG1, LOC375196, FGF17, AKR1D1,
MTUS2, KLHL14, LOC389705, TNFRSF18, HAS1, COL6A6, SERPINA5, PRSS30P, HOXD3, GRM6, KCNV1, SLITRK2, LINC01600, ROPN1B, GJC3, AIF1, H1-7, DDI1, RERGL, CTSW, HMGCS2, TMEM132E-DT, LRRIQ3, ASTL, TAS2R42,
BARHL1, NAA11, SNORD45B, LMOD2, NAT8, PLSCR5, LRRTM1, DKK2, FGD5, PCDHB5, FBXL21P, CCND1, IL1R1, HTR6, PLPP4, GNA14, MXRA5, SHD, HRH1, NIPAL4, CSMD3, CAV1, GABRB1, ASB12, B3GALT5,
PAX7, FGF3, GASK1B, LRRC15, CD163L1, MPP4, SCN4B, MUCL3, TLR7, MYO18B, PAPPA2, ESRRB, ASTE1, GRIK2, NT5E, PRSS12, LARGE2, ADCY10, ZBTB16, EDN3, TNFRSF8, EGFR, MIR433, TLCD3B, ATP1A2,
CYP26A1, POU3F1, BICDL2, MFNG, FAIM2, CACNA1S, ATP4A, ABCA9, MT2A, EBF1, MIR1247, CAPN11, CFAP276, SRPX2, USH2A, CFHR3, HTRA4, KCNJ15, RGS6, SHISA6, EMX2, ZNF454, ALX4, RARRES2, SCN7A,
TNFAIP2, CD36, PPP1R14C, TMEM132E, KIRREL3, GSTM5, ST8SIA1, DGKB, TGM1, FCGR1A, TOX2, ELF5, C6orf118, MUC15, GRM5, TRPV6, DSG4, SH3GL2, HEY2, ADAMTS16, NKAIN3, VIP, MIR503, IL1A, BFSP2,
HS3ST2, CLEC14A, SPI1, SPP1, VEGFC, PDE11A, PAK6-AS1, SPOCK3, ARHGEF33, KRT23, ADGRF5, TLR1, C11orf87, CLEC4M, UBASH3B, DSCAML1, HECW1, C10orf67, WBP11P1, ZNF229, NKD1, DNAH9, CEBPD, WDR72, ZNF595,
PYGL, HOXD4, SLC47A1, ELMOD1, PIP5K1B, SST, GCK, TGFB2, KDR, DUSP8, ITGA4, ZIC3, PLPPR4, UMODL1, FIMP1, GPR151, GPR82, ZG16, EPCIP, SLC26A9, AQP8, HSF4, HCK, HNRNPA3P1, LGALS9

Perturbed factor: TFAP2A (DataSet_03_405)
